CPC012 MCF7 6H-BRD-K07023879-10.0
Homo sapiens, Enrichr library LINCS L1000 Chem Pert

Set type: genes differentially expressed after treatment with a drug or compound
Resource: https://clue.io/

Up-regulated or higher (53):
- ADAM10 (ADAM metallopeptidase domain 10)
- BCL10 (BCL10 immune signaling adaptor)
- ASMT (acetylserotonin O-methyltransferase)
- RBM15B (RNA binding motif protein 15B)
- NTRK2 (neurotrophic receptor tyrosine kinase 2)
- CLN5 (CLN5 lysosomal BMP synthase)
- ADH5 (alcohol dehydrogenase 5 (class III), chi polypeptide)
- B9D2 (B9 domain containing 2)
- AK2 (adenylate kinase 2)
- C2CD5 (C2 calcium dependent domain containing 5)
- ESR1 (estrogen receptor 1)
- PROS1 (protein S)
- GULP1 (GULP PTB domain containing engulfment adaptor 1)
- ATP2B1 (ATPase plasma membrane Ca2+ transporting 1)
- HEMK1 (HemK methyltransferase 1, mitochondrial release factors N(5)-glutamine)
- DBP (D-box binding PAR bZIP transcription factor)
- CASP10 (caspase 10)
- NOLC1 (nucleolar and coiled-body phosphoprotein 1)
- BBS4 (Bardet-Biedl syndrome 4)
- PRCP (prolylcarboxypeptidase)
- SNCA (synuclein alpha)
- TRIM13 (tripartite motif containing 13)
- ASIC2 (acid sensing ion channel subunit 2)
- CALCRL (calcitonin receptor like receptor)
- CYP2J2 (cytochrome P450 family 2 subfamily J member 2)
- ATP6V1E1 (ATPase H+ transporting V1 subunit E1)
- ASRGL1 (asparaginase and isoaspartyl peptidase 1)
- CD40 (CD40 molecule)
- CACNG4 (calcium voltage-gated channel auxiliary subunit gamma 4)
- CACNG5 (calcium voltage-gated channel auxiliary subunit gamma 5)
- DLGAP4 (DLG associated protein 4)
- BCKDK (branched chain keto acid dehydrogenase kinase)
- PXMP2 (peroxisomal membrane protein 2)
- DNAH3 (dynein axonemal heavy chain 3)
- SMNDC1 (survival motor neuron domain containing 1)
- CCR9 (C-C motif chemokine receptor 9)
- ADPRH (ADP-ribosylarginine hydrolase)
- CROCC (ciliary rootlet coiled-coil, rootletin)
- GREM2 (gremlin 2, DAN family BMP antagonist)
- BHLHE40 (basic helix-loop-helix family member e40)
- HSD17B11 (hydroxysteroid 17-beta dehydrogenase 11)
- COPZ2 (coat protein complex I subunit zeta 2)
- GRID2 (glutamate ionotropic receptor delta type subunit 2)
- MAIP1 (matrix AAA peptidase interacting protein 1)
- FBXO9 (F-box protein 9)
- ALMS1 (ALMS1 centrosome and basal body associated protein)
- SLC27A3 (solute carrier family 27 member 3)
- CPS1 (carbamoyl-phosphate synthase 1)
- AMDHD2 (amidohydrolase domain containing 2)
- CSH1 (chorionic somatomammotropin hormone 1)
- C11orf71 (chromosome 11 open reading frame 71)
- FBXL12 (F-box and leucine rich repeat protein 12)
- BTBD2 (BTB domain containing 2)

Down-regulated or lower (29):
- PEA15 (proliferation and apoptosis adaptor protein 15)
- BTN3A3 (butyrophilin subfamily 3 member A3)
- KCNK7 (potassium two pore domain channel subfamily K member 7)
- FAM131B (family with sequence similarity 131 member B)
- MLNR (motilin receptor)
- ALOX5AP (arachidonate 5-lipoxygenase activating protein)
- ARID3B (AT-rich interaction domain 3B)
- IFT122 (intraflagellar transport 122)
- ALDOA (aldolase, fructose-bisphosphate A)
- TUBB6 (tubulin beta 6 class V)
- COMMD8 (COMM domain containing 8)
- ASB4 (ankyrin repeat and SOCS box containing 4)
- FBXO21 (F-box protein 21)
- DUSP7 (dual specificity phosphatase 7)
- PNMA2 (PNMA family member 2)
- PUS7L (pseudouridine synthase 7 like)
- SF1 (splicing factor 1)
- LRTM1 (leucine rich repeat transmembrane protein 1)
- HSPA13 (heat shock protein family A (Hsp70) member 13)
- ALDH9A1 (aldehyde dehydrogenase 9 family member A1)
- RBM8A (RNA binding motif protein 8A)
- PTMA (prothymosin alpha)
- NEU2 (neuraminidase 2)
- CTNNA1 (catenin alpha 1)
- IFT74 (intraflagellar transport 74)
- IDUA (alpha-L-iduronidase)
- SNTB2 (syntrophin beta 2)
- MELK (maternal embryonic leucine zipper kinase)
- CLEC1B (C-type lectin domain family 1 member B)
